# CPC006 SW620 6H-chemistry 2804-10.0

Organism: Homo sapiens
Source: Enrichr library LINCS L1000 Chem Pert
Set type: genes differentially expressed after treatment with a drug or compound
Resource: https://clue.io/

Up-regulated or higher (99):
- ACTG1 (actin gamma 1)
- ADAM17 (ADAM metallopeptidase domain 17)
- ADH5 (alcohol dehydrogenase 5 (class III), chi polypeptide)
- AK2 (adenylate kinase 2)
- AMZ2 (archaelysin family metallopeptidase 2)
- ANGEL2 (angel homolog 2)
- ANGPTL2 (angiopoietin like 2)
- ANKRD10 (ankyrin repeat domain 10)
- ANKRD12 (ankyrin repeat domain 12)
- APEH (acylaminoacyl-peptide hydrolase)
- APOE (apolipoprotein E)
- ARHGAP33 (Rho GTPase activating protein 33)
- ARHGAP35 (Rho GTPase activating protein 35)
- ARL6IP1 (ARL6 interacting reticulophagy regulator 1)
- ASRGL1 (asparaginase and isoaspartyl peptidase 1)
- ATP11A (ATPase phospholipid transporting 11A)
- ATP2B3 (ATPase plasma membrane Ca2+ transporting 3)
- BAP1 (BRCA1 associated deubiquitinase 1)
- BCLAF1 (BCL2 associated transcription factor 1)
- BSPRY (B-box and SPRY domain containing)
- C11orf71 (chromosome 11 open reading frame 71)
- C1QA (complement C1q A chain)
- C1QB (complement C1q B chain)
- C5 (complement C5)
- C6orf62 (chromosome 6 open reading frame 62)
- CAPN10 (calpain 10)
- CAPZA2 (capping actin protein of muscle Z-line subunit alpha 2)
- CAT (catalase)
- CCDC22 (CCC complex scaffolding subunit CCDC22)
- CCDC59 (coiled-coil domain containing 59)
- CCL25 (C-C motif chemokine ligand 25)
- CCR9 (C-C motif chemokine receptor 9)
- CD81 (CD81 molecule)
- CD93 (CD93 molecule)
- CDC40 (cell division cycle 40)
- CDH3 (cadherin 3)
- CDHR1 (cadherin related family member 1)
- CGGBP1 (CGG triplet repeat binding protein 1)
- CLN3 (CLN3 lysosomal/endosomal transmembrane protein, battenin)
- CLN5 (CLN5 lysosomal BMP synthase)
- CMAS (cytidine monophosphate N-acetylneuraminic acid synthetase)
- COL1A1 (collagen type I alpha 1 chain)
- COQ8A (coenzyme Q8A)
- CREB3L1 (cAMP responsive element binding protein 3 like 1)
- CTNNAL1 (catenin alpha like 1)
- DICER1 (dicer 1, ribonuclease III)
- ELAVL1 (ELAV like RNA binding protein 1)
- EN1 (engrailed homeobox 1)
- ENTREP3 (endosomal transmembrane epsin interactor 3)
- EP300 (EP300 lysine acetyltransferase)
- EPOR (erythropoietin receptor)
- EPS8L1 (EPS8 signaling adaptor L1)
- ERGIC3 (ERGIC and golgi 3)
- ERLIN1 (ER lipid raft associated 1)
- ESR1 (estrogen receptor 1)
- FAM149B1 (family with sequence similarity 149 member B1)
- FOSL2 (FOS like 2, AP-1 transcription factor subunit)
- FOXC2 (forkhead box C2)
- GABRB3 (gamma-aminobutyric acid type A receptor subunit beta3)
- GPR22 (G protein-coupled receptor 22)
- GRIK1 (glutamate ionotropic receptor kainate type subunit 1)
- HEMK1 (HemK methyltransferase 1, mitochondrial release factors N(5)-glutamine)
- HEY1 (hes related family bHLH transcription factor with YRPW motif 1)
- HNF4G (hepatocyte nuclear factor 4 gamma)
- HOMER2 (homer scaffold protein 2)
- HSP90B1 (heat shock protein 90 beta family member 1)
- JPT2 (Jupiter microtubule associated homolog 2)
- KBTBD2 (kelch repeat and BTB domain containing 2)
- KXD1 (KxDL motif containing 1)
- LAP3 (leucine aminopeptidase 3)
- LOXL3 (lysyl oxidase like 3)
- MELK (maternal embryonic leucine zipper kinase)
- MPIG6B (megakaryocyte and platelet inhibitory receptor G6b)
- NABP1 (nucleic acid binding protein 1)
- NOP16 (NOP16 nucleolar protein)
- NR3C1 (nuclear receptor subfamily 3 group C member 1)
- NREP (neuronal regeneration related protein)
- P4HA2 (prolyl 4-hydroxylase subunit alpha 2)
- PHGDH (phosphoglycerate dehydrogenase)
- PRCP (prolylcarboxypeptidase)
- PTK2B (protein tyrosine kinase 2 beta)
- PTMA (prothymosin alpha)
- RER1 (retention in endoplasmic reticulum sorting receptor 1)
- RFC2 (replication factor C subunit 2)
- RITA1 (RBPJ interacting and tubulin associated 1)
- SH3BP5 (SH3 domain binding protein 5)
- SLC19A4P (solute carrier family 19 member 4, pseudogene)
- SMC1A (structural maintenance of chromosomes 1A)
- SNCA (synuclein alpha)
- SORBS3 (sorbin and SH3 domain containing 3)
- SOX11 (SRY-box transcription factor 11)
- SPACA9 (sperm acrosome associated 9)
- STX1A (syntaxin 1A)
- TCERG1 (transcription elongation regulator 1)
- UBQLN2 (ubiquilin 2)
- UTP14A (UTP14A small subunit processome component)
- VWA7 (von Willebrand factor A domain containing 7)
- XYLB (xylulokinase)
- ZNF586 (zinc finger protein 586)

Down-regulated or lower (40):
- DAXX (death domain associated protein)
- DNAJB1 (DnaJ heat shock protein family (Hsp40) member B1)
- PTK2 (protein tyrosine kinase 2)
- ATP6V0A2 (ATPase H+ transporting V0 subunit a2)
- HUNK (hormonally up-regulated Neu-associated kinase)
- COPS7B (COP9 signalosome subunit 7B)
- DFFB (DNA fragmentation factor subunit beta)
- IGHM (immunoglobulin heavy constant mu)
- CDK7 (cyclin dependent kinase 7)
- DCAF8 (DDB1 and CUL4 associated factor 8)
- LHCGR (luteinizing hormone/choriogonadotropin receptor)
- TDRD3 (tudor domain containing 3)
- BCL6 (BCL6 transcription repressor)
- ARAP2 (ArfGAP with RhoGAP domain, ankyrin repeat and PH domain 2)
- GATA3 (GATA binding protein 3)
- HAP1 (huntingtin associated protein 1)
- NUDT18 (nudix hydrolase 18)
- PSPH (phosphoserine phosphatase)
- EIF1 (eukaryotic translation initiation factor 1)
- FEV (FEV transcription factor, ETS family member)
- ITCH (itchy E3 ubiquitin protein ligase)
- TAF6 (TATA-box binding protein associated factor 6)
- BRD3OS (BRD3 opposite strand)
- ELK4 (ETS transcription factor ELK4)
- NALF2 (NALCN channel auxiliary factor 2)
- HUS1 (HUS1 checkpoint clamp component)
- GRIK3 (glutamate ionotropic receptor kainate type subunit 3)
- KCND3 (potassium voltage-gated channel subfamily D member 3)
- PPP1R16B (protein phosphatase 1 regulatory subunit 16B)
- GRK3 (G protein-coupled receptor kinase 3)
- ARHGEF4 (Rho guanine nucleotide exchange factor 4)
- FPGT (fucose-1-phosphate guanylyltransferase)
- CHD3 (chromodomain helicase DNA binding protein 3)
- COPB2 (coat protein complex I subunit beta 2)
- HS3ST1 (heparan sulfate-glucosamine 3-sulfotransferase 1)
- SESN1 (sestrin 1)
- DSP (desmoplakin)
- PIGF (phosphatidylinositol glycan anchor biosynthesis class F)
- CACNA1I (calcium voltage-gated channel subunit alpha1 I)
- IDH2 (isocitrate dehydrogenase (NADP(+)) 2)
